Organism: Homo sapiens
Source: Harmonizome dataset LINCS L1000 CMAP CRISPR Knockout Consensus Signatures
Set type: gene perturbation
Association: gene-gene associations by differential expression of gene A following perturbation of gene B
Measurement: gene expression by L1000 assay

Increased expression (247):
FCGBP, FABP5, TUBB2A, LSM5, MARCKS, EGR2, CRABP1, GPX2, PLS3, RNF167, MAGEA3, DKK1, IKBKE, DMD, HS2ST1, A2M, CXCL14, MARCKSL1, KRT1, SERPINA1, C1QA, TMEM176A, S100A10, TYRP1, RGS4,
NES, AKR1B10, NHS, ID3, KRT14, IL2RG, MMD, EGR3, TFF3, SFN, LORICRIN, IMPA1, LCP1, HOXB7, GPR137B, CLCA1, FABP1, CSRP2, HEY1, AK4, HEPH, IFI27, TUBB2B, FGF1, TOX,
S100A7, ACTA2, CTSC, SYNM, RCAN1, MAP2K6, ISLR, PI3, C1QB, UBE2E3, SRPX, PSMD10, PRPS2, ACAA2, TPBG, ACTG2, HSPH1, CH25H, KRT2, RARRES1, EPHB2, ITIH2, MDK, LGALS4, TFF1,
ROBO1, SLC12A2, ABCA8, LYPLA1, DRC9, ANXA1, LRRN3, HSD11B2, STAB1, CHPT1, SLC16A1, PDLIM4, MDFIC, LY96, SATB2, PADI2, ENTPD1, CD209, ANK2, ITGAV, ADH5, EDNRB, CD3E, PRKCA, GIMAP5,
LCK, CD163, NETO2, LAGE3, TAGLN2, IQGAP2, FSCN1, CD53, PSMB3, MT1X, MOXD1, CFI, DNASE1L3, SKP1, C1S, CEMIP, SLA, ALCAM, ANO1, CIAO2B, CHCHD7, ARHGAP15, TMEM14A, PIPOX, GPR65,
SLC25A14, F2R, SLC26A3, CHP1, OASL, LCP2, COL6A1, CLTB, GGH, INHBB, EVI2A, ATOX1, BCL10, STAT5A, PFKL, ELOVL2, PABPC3, KCNJ2, CD27, CD3D, DAXX, PDLIM1, DLG5, PTDSS1, LGALS9,
FABP7, CD93, CDH17, CALML3, DSG1, PLAT, DLK1, TSPAN8, ABCG2, SELENOF, SPINK5, SLC18A1, PCSK5, TGFBI, WWTR1, FAR2, MXRA8, PRPH, BATF3, COL14A1, ELF1, HOMER1, PODXL, HNMT, DPYD,
MAN1C1, ACP6, NPHS2, CRYBG3, CHST7, KRT81, MUC13, DSP, LAMC2, LAMA2, CDCA4, DEFA5, MYO1B, AQP3, ZG16, MAFB, ISG15, SLC25A24, DMBT1, SAMSN1, BMAL1, HLA-DQA1, MT2A, XPO7, ATP5MJ,
F2RL1, CREB3L1, CCL21, CD8A, PTBP2, RNASET2, MRPL19, TMEM176B, KARS1, AP1S2, KRT5, PEX2, HLA-DRB1, CSF1R, EIF4EBP1, EFNB2, DCXR, MEN1, SH2D1A, TCF7, CCR5, HDAC1, MCTS1, NEDD9, ZC2HC1A,
GPA33, COTL1, TNC, DDX11, CXCL12, RASIP1, MAGEA12, CYP27B1, PLVAP, NAT1, SMYD2, HPGD, CPQ, TAX1BP3, EIF2S3, JCHAIN, SPATS2L, SLIRP, CXCR4, STAT5B, MT1HL1, RAMP1

Decreased expression (249):
MAP7, DNAJA3, FIS1, S100A8, KAZN, SSBP2, MMP1, HBD, SLC38A1, GALNT14, EHD3, S100A4, ELANE, KCNS3, TIMP3, CRISP3, ST18, GNA11, CLU, NXN, MN1, HBB, PPL, TPD52L1, RAP1GAP2,
TSPAN12, MS4A3, S100A9, SLC14A1, PRKCZ, PPP1R3C, CCNG2, ZDHHC11, CRYAB, CEACAM6, KRT19, CTBP2, CPB1, TNNT1, WASF1, HIRA, STK38, IPO13, PDAP1, ADCY9, CEACAM8, PHACTR2, S100A12, GALNT3, RAD23B,
BEX1, PRG2, PFKM, NUPR1, CUX1, QPCT, PRUNE2, NEAT1, ERBB3, SCNN1A, ERBB4, PDXDC1, MSLN, PKD2, TBC1D9, TFPI2, REEP1, KANK1, DEFA4, FBN2, MTCL1, CLGN, MGRN1, PPP1R1A, GNAS,
RNASE2, TLE2, ANXA3, TIMP1, PROM1, AZU1, AKR1C3, FHL1, CYB5A, PTK2B, FLRT3, NFATC3, DNMT1, LY6E, RALGDS, PKP4, PLAAT1, EIF1AY, MUC1, CST6, CLIC3, STX3, KIF5B, RXRA, CD9,
TPSAB1, ADIRF, CFB, CITED2, G0S2, TLE5, CDS1, ROGDI, LDOC1, KDM5D, DLG1, SLC3A1, SLC1A1, TNFAIP6, GPX3, PILRB, SCGB2A1, TSPAN13, SIRPA, PRKCB, FAT2, PRSS8, EIF4G3, PLK2, LRP5,
SOD2, FBXL5, ZBED2, PXN, UCHL1, CAMP, SIX1, AZGP1, SMAD7, GALNT7, CLSTN2, SLC38A2, PROCR, PPBP, ASNS, ECM1, NRGN, HACD1, CAPN1, RERE, PXDN, HSPB8, EGFL6, TSPAN1, HPN,
PYGL, CLDN4, PTPN13, NEUROD1, EMX2, LOX, ATXN10, PPFIA4, KCNK3, CDC34, CHAC1, PCLAF, CLC, LAT2, DSE, DAPK1, MET, SMYD3, ARPC5L, ARHGAP29, AHDC1, HS3ST1, FAM149A, RETREG1, CNPY3,
ESRP1, MECOM, BANK1, STK26, TRIP6, MAPK9, ABHD17A, PAXIP1, ZSCAN18, BTF3P11, GPR17, APMAP, HOXC10, NME4, SCEL, RAPSN, CACNA2D2, FASN, OAZ3, NYNRIN, LIMCH1, RASGRP2, FRY, CELSR1, PIK3CA,
CCND2, MNDA, SRRM2, COBLL1, TAP1, PRKRIP1, SOX11, EXPH5, GLYR1, OGDH, MPZL2, DOCK9, SPINT1, STEAP4, MAGED1, ZNF394, FCER1A, RET, RIT1, SRSF10, MSMB, IFT140, BEX4, CD46, DUSP5,
DACH1, POLR2L, ARID1A, BPI, MPO, RFX5, MATCAP2, RHOD, PPFIBP1, LTBP2, ADAM10, SMURF1, RNF146, RBM38, MYO5C, GRIA2, PRTN3, EIF4H, EEF1A2, ZMYND8, C1orf56, TXNIP, BAZ2B, PLAAT3

Gene set: ANKRD44
ankyrin repeat domain 44.  (NCBI Entrez Gene Database, 91526)
Link: https://ncbi.nlm.nih.gov/gene/91526
